Gene list: Genes Up-Regulated In HD Vs Control iPSCs After 60 D Of Differentiation GSE109534
Species: Homo sapiens
Database: Enrichr library HDSigDB Human 2021
Study: GSE109534
Set type: gene signatures collected for Huntington's disease research
Resource: https://www.hdinhd.org/

Genes (144):
DHRS2 RPS19BP1 SIAH2 ELK1 CMTM5 HABP4 BANF1 SNHG9 POLE4 H2AJ ALG10B IMPDH2 WDR45B SCNM1 SLC3A2 CHAC1 H4C3 RPS13 SELENOK ATF5 TEX14 TFB2M COL9A1 RNF113A ATF4
KIF2C AHSA1 CA14 MICOS10-NBL1 PNP RPL36A TCP1 H1-2 DUSP5 TSSC4 RCN1 POLR1H TRMT112 INPPL1 RUMY1 EFNB1 EXOSC5 MT2A NDE1 OSER1 PFDN6 H4C12 CCDC163 NEK2 STX4
TOMM40 CD82 RP9 ZFAND2A RUMY2 RAB33A DDX47 H4C13 GSTM5 PPP1R15A PRELID1 TTC9C H4C2 MT1X SYF2 POLR2C RUMY4 CLK3 EIF1 H4C15 BUD31 RELA FGFR3 KHDRBS3 DBP
CCNA1 RSL1D1 LOX PNO1 TEF WDR46 H4C9 CNBP TFEB KLF16 RUMY3 RSL24D1 EOLA2 ZNF263 MANF POLE3 GSTM4 PLA2G3 SF3A1 LRRC10B YARS1 H4C14 EOLA1 NUDT9 NXT1
ZNRD2 NR1D1 FKBP4 H2BC18 GSTM1 PIM3 YRDC H4C5 H4C11 FDFT1 DPH2 STK17B H4C4 PRPF3 H4C8 MPC1 SMTN PACRGL H4C1 PIM1 DDIT3 ANG CDK2AP2 NBL1 H4C6
RCN3 CEBPA PIP4P1 MRPS22 H2BC11 BNIP1 FAM135B SCD ANAPC10 RPL39L CXCR5 NUBP2 H4C16 HMGB2 CKS2 ALG10 CCDC9 EMG1 NGDN
